Set: PRSS23
Organism: Homo sapiens
Source: Harmonizome dataset LINCS L1000 CMAP CRISPR Knockout Consensus Signatures
Set type: gene perturbation
Association: gene-gene associations by differential expression of gene A following perturbation of gene B
Measurement: gene expression by L1000 assay
protease, serine, 23. This gene encodes a conserved member of the trypsin family of serine proteases. Mouse studies found a decrease of mRNA levels of this gene after ovulation was induced. Alternative splicing results in multiple transcript variants. [provided by RefSeq, Jun 2014] (NCBI Entrez Gene Database, 11098)
Link: https://ncbi.nlm.nih.gov/gene/11098

Increased expression (250):
CA2, HSPA1A, RPS4Y1, BAMBI, HOPX, HSPA6, S100A7, STK10, CLTB, RAB11FIP1, SPRR3, IL1R2, PI3, IFI16, SST, BEX4, IL1RN, COG7, PDZK1IP1, OLFM1, HSPA2, SOD2, SPARCL1, BAX, AMDHD2,
TFF1, ATF3, NDN, RBM47, FABP5, IL32, LY96, SPINK4, SPRR2B, P2RY14, CXCL8, OXA1L, SGK1, CLCA4, GPR137B, STX7, IFIT1, RHOB, CGA, AGT, SCGB2A1, CTSC, EEF1A2, SULT1C2, SPRR1A,
CCK, KLF6, BID, TRIP6, TSPAN1, DNMT3A, PTHLH, AKR1B10, KLF4, PPP2R3A, CPE, HSPB1, TFPI, SLC6A8, CLCA1, ATP6V1D, CHEK2, MAL, LYPD3, CARHSP1, GPX1, SELENOT, JPT1, MMP12, EDN3,
COG2, SMPDL3A, KRT13, METTL9, SNX10, SPINK5, BEX3, TNFAIP3, CYBA, ENPP2, NHERF1, TNFSF10, SERPINB1, VAV3, LSM5, TMT1A, ISG20, SERPINB4, LY6D, CKS2, SAT1, RAB32, AK4, IER3IP1, KCNJ15,
DIO2, KRT6A, CCNG1, PGK1, GCH1, RAD54B, IFITM3, CPA3, CRCT1, MREG, DMTF1, GPM6B, SLC4A4, NPM1, SERPINB3, HSPB8, CALML3, ZG16, ATP5F1C, PLIN3, IFNGR1, L1CAM, CRABP2, AKAP8, IFI27,
SLC25A5, HIGD2A, SULT1A1, ABI1, UGT2A3, TPM4, HLA-B, LAMTOR5, STATH, RMND1, CLDN7, DUSP1, SKAP2, IMPA2, OPN3, ABCB1, RHCG, ETNPPL, SERPINB2, SPON1, UGP2, C1S, MUC5AC, CAPN9, ITM2A,
SERPINE2, PIP4K2A, YPEL5, EIF5A, FAM162A, CFH, COQ10B, EFNA1, ABLIM1, VAMP5, FOXG1, CA4, HSPD1, DRAM1, PGAM1, RPL26L1, DCPH1, RETREG1, RBM34, ISG15, CA12, SERPINF1, HSPA8, SLC38A2, MSRB1,
ARMCX1, CSTB, FLT3, AKAP12, GNAQ, FGL2, COL3A1, RGS5, RASGRP1, MBOAT7, PON2, TP53I3, TNNT1, CALML4, CAPN3, NDUFB5, SLC2A3, IFITM2, MB, GNPTAB, TTC39A, VNN1, DKK2, DNAJB1, MAP2K6,
CLNS1A, PAK1, GAL, PLGRKT, F2RL1, QDPR, BDH2, GSTM3, BAZ1A, ACKR3, MAP7, PDZK1, B2M, DHTKD1, SPRR1B, HTATIP2, RASSF2, SLCO4C1, KDM5D, SULT1B1, TPK1, LAPTM4A, PRR4, CRYM, CREM,
UGT2B17, MEG3, ZNF165, DSE, MS4A12, DNAJB9, CDKN1A, CLCA2, MAPT, SHTN1, EGLN3, MUC2, RBM3, EVI2A, ATP6V0E1, ADM, ITM2C, EMX2, MOAP1, ALDH1A1, FCGBP, CXCL2, ATP6V1H, HLA-DQA1, LASP1

Decreased expression (249):
CD9 SSBP2 SOX9 SLCO1B3 PLAT SYNM GNAS DKK1 ZNF395 BHLHE41 CDC42EP3 CHI3L1 ZBTB18 AGR2 IGFBP1 XPO7 DYNLL1 IRS1 DOCK9 CLGN PEG10 CXCR4 XIC RAPSN PCP4
AMIGO2 DDAH1 AUTS2 ARL4A RRS1 MMP7 PRSS23 MICALL1 ELOVL5 KRT7 LEF1 ERBB2 PBX3 H1-0 DUSP6 ADARB1 CHST2 DEGS1 SLIT2 ITGB4 MFGE8 OLFML2A APLP2 WT1 PLEC
ACSL5 SCARB2 STT3A HMGCS1 KCNN4 VEGFC TUBB2B MFHAS1 APMAP MYB CD44 PRKCA MICALL2 P4HTM ADGRF5 CFTR INHBB EFNB2 LMNA FLRT3 CYP1B1 RRAGA RRBP1 CP H2BC12
CASP2 OLFM4 HSPG2 UTRN TMPRSS4 NAV2 ARHGDIB CRIP2 SCPEP1 PTMS CNN3 MMP9 CCNF STUB1 ELF5 TGFB1I1 PIEZO1 TBCD KANK2 SPRY2 DCLK1 KIF13B SC5D JAG1 POU2AF1
TM9SF3 KAZN AREG MAP1B EML3 BGN SQLE HEY2 PAN2 NFIB LYPD1 ABCC3 PMEPA1 TMC5 NPM3 EPB41L4B PDGFC ARHGAP29 HES1 FAM111A CYP1A2 CROCCP2 STK26 NR2F1 PLXNB2
STEAP3 RHBDF1 TMEM158 EHF MXRA5 ADO SMARCC2 MPRIP CCDC92 NT5E PLXND1 PCDH9 APOLD1 PDLIM4 SYNE3 IFT57 NCAM1 CKAP4 TMEM131L NECTIN3 NXN BCAT2 ITGB5 ZW10 SCD5
SLC7A1 ESF1 CTSH ACSL1 SPRY1 ACACA FGL1 HOXC6 NVL CD81 KLK2 ITGA3 PGGHG EI24 NGFR DLGAP4 PPP3CA UCHL1 LTBP2 MSLN ICAM2 SDC3 BUB3 EHD2 KLK3
LRFN4 ABCB6 NEAT1 ST6GALNAC2 BMI1 AKT3 AGRN ENTPD4 PLCB3 FEZ1 NKX3-1 BLCAP REPIN1 MYO6 CDO1 DPYD GPSM2 S100A8 TNFRSF12A SLC12A2 CCNA2 CENPB LAMA5 SV2C EPS8
ME3 TLN1 TENT4A ARHGEF12 ALCAM ITPR3 TNFRSF10B RDX DCX GANAB PLBD1 CES1 FADS1 SLC29A1 NFATC3 ITGA6 LAMB2 TRIO CTNNBIP1 NEO1 SPTAN1 LRIG1 LUC7L3 MARCO DDX42
SGCE CAVIN1 MAMLD1 SMAD3 MANSC1 SIDT2 CDH17 PRNP SRD5A1 SLC25A37 PPM1E CST1 CDC25B MAGEF1 INPPL1 CDR2L PIK3R1 CPB1 TACSTD2 SLC7A8 DIDO1 EXPH5 EMP1 REXO2
